Organism: Homo sapiens
Source: BioGRID ORCS
Library: Toronto Knockout version 3 (TKOv3) (CRISPRn, knockout, Cas9)
Format: Pool, positive and negative selection
Genes scored: 19021
Analysis: RANKS
Hit criterion: Score.2 (FDR) <= 0.05
Study: Benslimane Y (2020), PMID 32755594

Hits (104):
- RECQL5 (RecQ like helicase 5): RANKS score -4.69
- PRIMPOL (primase and DNA directed polymerase): RANKS score -4.43
- ADIPOR2 (adiponectin receptor 2): RANKS score -4.1
- SPTLC2 (serine palmitoyltransferase long chain base subunit 2): RANKS score -3.89
- POLR2J3 (RNA polymerase II subunit J3): RANKS score -3.71
- PCYT1A (phosphate cytidylyltransferase 1A, choline): RANKS score -3.59
- FBXW7 (F-box and WD repeat domain containing 7): RANKS score -3.58
- TCF4 (transcription factor 4): RANKS score -3.57
- RANBP1 (RAN binding protein 1): RANKS score -3.54
- GTPBP2 (GTP binding protein 2): RANKS score -3.47
- BCOR (BCL6 corepressor): RANKS score -3.37
- BIRC5 (baculoviral IAP repeat containing 5): RANKS score -3.35
- KPNA4 (karyopherin subunit alpha 4): RANKS score -3.35
- PKMYT1 (protein kinase, membrane associated tyrosine/threonine 1): RANKS score -3.3
- PPIL1 (peptidylprolyl isomerase like 1): RANKS score -3.28
- MSI2 (musashi RNA binding protein 2): RANKS score -3.19
- FBXO7 (F-box protein 7): RANKS score -3.18
- OTUB1 (OTU deubiquitinase, ubiquitin aldehyde binding 1): RANKS score -3.13
- CNOT2 (CCR4-NOT transcription complex subunit 2): RANKS score -3.12
- ACSL4 (acyl-CoA synthetase long chain family member 4): RANKS score -3.11
- DERL2 (derlin 2): RANKS score -3.1
- ACTR8 (actin related protein 8): RANKS score -3.06
- INTS3 (integrator complex subunit 3): RANKS score -3.04
- GFPT1 (glutamine--fructose-6-phosphate transaminase 1): RANKS score -3.03
- USP8 (ubiquitin specific peptidase 8): RANKS score -3.02
- CHD8 (chromodomain helicase DNA binding protein 8): RANKS score -3
- LCMT1 (leucine carboxyl methyltransferase 1): RANKS score -2.99
- POLR3K (RNA polymerase III subunit K): RANKS score -2.97
- GNB1L (G protein subunit beta 1 like): RANKS score -2.95
- SLC5A3 (solute carrier family 5 member 3): RANKS score -2.95
- SAE1 (SUMO1 activating enzyme subunit 1): RANKS score -2.94
- RAD1 (RAD1 checkpoint DNA exonuclease): RANKS score -2.93
- HAPSTR1 (HUWE1 associated protein modifying stress responses): RANKS score -2.92
- DDX3X (DEAD-box helicase 3 X-linked): RANKS score -2.88
- SLF1 (SMC5/6 complex localization factor 1): RANKS score -2.85
- HUS1 (HUS1 checkpoint clamp component): RANKS score -2.85
- WDR26 (WD repeat domain 26): RANKS score -2.82
- RAD17 (RAD17 checkpoint clamp loader component): RANKS score -2.8
- RNASEH2A (ribonuclease H2 subunit A): RANKS score -2.79
- ZBTB1 (zinc finger and BTB domain containing 1): RANKS score -2.76
- PI4KA (phosphatidylinositol 4-kinase alpha): RANKS score -2.7
- NSMCE2 (NSE2 SUMO ligase component of SMC5/6 complex): RANKS score -2.66
- KPNA3 (karyopherin subunit alpha 3): RANKS score -2.65
- PCGF1 (polycomb group ring finger 1): RANKS score -2.64
- NPRL2 (NPR2 like, GATOR1 complex subunit): RANKS score -2.63
- UBE2I (ubiquitin conjugating enzyme E2 I): RANKS score -2.63
- COX7A2L (cytochrome c oxidase subunit 7A2 like): RANKS score -2.58
- STYX (serine/threonine/tyrosine interacting protein): RANKS score -2.58
- AURKB (aurora kinase B): RANKS score -2.56
- CHMP7 (charged multivesicular body protein 7): RANKS score -2.56
- CUL2 (cullin 2): RANKS score -2.56
- SPTLC1 (serine palmitoyltransferase long chain base subunit 1): RANKS score -2.55
- RIF1 (replication timing regulatory factor 1): RANKS score -2.54
- GOLGA6L3P (golgin A6 family like 3, pseudogene): RANKS score -2.53
- PSMB1 (proteasome 20S subunit beta 1): RANKS score -2.51
- INCENP (inner centromere protein): RANKS score -2.49
- PPP2CA (protein phosphatase 2 catalytic subunit alpha): RANKS score -2.49
- RFC5 (replication factor C subunit 5): RANKS score -2.48
- ATP8B3 (ATPase phospholipid transporting 8B3): RANKS score -2.46
- MAEA (macrophage erythroblast attacher, E3 ubiquitin ligase): RANKS score -2.46
- ZPR1 (ZPR1 zinc finger): RANKS score -2.42
- KNL1 (kinetochore scaffold 1): RANKS score -2.41
- NSMCE1 (NSE1 component of SMC5/6 complex): RANKS score -2.41
- XPR1 (xenotropic and polytropic retrovirus receptor 1): RANKS score -2.4
- CCDC82 (coiled-coil domain containing 82): RANKS score -2.38
- TK1 (thymidine kinase 1): RANKS score -2.38
- ARID3C (AT-rich interaction domain 3C): RANKS score -2.37
- TSPYL2 (TSPY like 2): RANKS score -2.37
- ASNSD1 (asparagine synthetase domain containing 1): RANKS score -2.36
- APEX2 (apurinic/apyrimidinic endodeoxyribonuclease 2): RANKS score -2.33
- DEPDC5 (DEP domain containing 5, GATOR1 subcomplex subunit): RANKS score -2.31
- KIF18A (kinesin family member 18A): RANKS score -2.3
- NPTN (neuroplastin): RANKS score -2.27
- OR6T1 (olfactory receptor family 6 subfamily T member 1): RANKS score -2.27
- SUZ12 (SUZ12 polycomb repressive complex 2 subunit): RANKS score -2.27
- UBE2H (ubiquitin conjugating enzyme E2 H): RANKS score -2.27
- CHMP6 (charged multivesicular body protein 6): RANKS score -2.24
- SLC43A3 (solute carrier family 43 member 3): RANKS score 2.42
- SRM (spermidine synthase): RANKS score 2.42
- AIFM1 (apoptosis inducing factor mitochondria associated 1): RANKS score 2.52
- SLC25A3 (solute carrier family 25 member 3): RANKS score 2.63
- RUNX1 (RUNX family transcription factor 1): RANKS score 2.65
- EIF4A1 (eukaryotic translation initiation factor 4A1): RANKS score 2.67
- MALSU1 (mitochondrial assembly of ribosomal large subunit 1): RANKS score 2.69
- CDC25A (cell division cycle 25A): RANKS score 2.7
- MRPL49 (mitochondrial ribosomal protein L49): RANKS score 2.73
- FADS2 (fatty acid desaturase 2): RANKS score 2.74
- GCN1 (GCN1 activator of EIF2AK4): RANKS score 2.76
- DARS2 (aspartyl-tRNA synthetase 2, mitochondrial): RANKS score 2.78
- HSD17B10 (hydroxysteroid 17-beta dehydrogenase 10): RANKS score 2.78
- KLF16 (KLF transcription factor 16): RANKS score 2.79
- WARS2 (tryptophanyl tRNA synthetase 2, mitochondrial): RANKS score 2.81
- NDUFA1 (NADH:ubiquinone oxidoreductase subunit A1): RANKS score 2.82
- QRSL1 (glutaminyl-tRNA amidotransferase subunit QRSL1): RANKS score 2.83
- GRSF1 (G-rich RNA sequence binding factor 1): RANKS score 2.84
- LARS2 (leucyl-tRNA synthetase 2, mitochondrial): RANKS score 2.96
- MECR (mitochondrial trans-2-enoyl-CoA reductase): RANKS score 3.03
- MRPS34 (mitochondrial ribosomal protein S34): RANKS score 3.35
- PMVK (phosphomevalonate kinase): RANKS score 3.37
- HK2 (hexokinase 2): RANKS score 3.38
- WDR83 (WD repeat domain 83): RANKS score 3.63
- IBA57 (iron-sulfur cluster assembly factor IBA57): RANKS score 3.96
- PET117 (PET117 cytochrome c oxidase chaperone): RANKS score 4.31
- SLFN11 (schlafen family member 11): RANKS score 4.7

Screen: Increased/decreased drug resistance in NALM-6, Pterostilbene 16.0 µM
KO of hit genes with a negative RANKS score sensitizes cells to pterostilbene, KO of hit genes with a positive RANKS score increases resistance to pterostilbene
Cells: NALM-6 (Pre-B Acute Lymphoblastic Leukemia Cell Line)
Setup: Drug Exposure, 16 Days, Pterostilbene 16.0 µM
Phenotype: response to chemicals
